Organism: Homo sapiens
Source: Enrichr library LINCS L1000 Chem Pert
Set type: genes differentially expressed after treatment with a drug or compound
Resource: https://clue.io/

Up-regulated or higher (67):
- GNL3L (G protein nucleolar 3 like)
- MAU2 (MAU2 sister chromatid cohesion factor)
- ABR (ABR activator of RhoGEF and GTPase)
- MVB12B (multivesicular body subunit 12B)
- H4C1 (H4 clustered histone 1)
- CDC14B (cell division cycle 14B)
- NOC2L (NOC2 like nucleolar associated transcriptional repressor)
- PRKAG2 (protein kinase AMP-activated non-catalytic subunit gamma 2)
- EIF4B (eukaryotic translation initiation factor 4B)
- BCL10 (BCL10 immune signaling adaptor)
- C5 (complement C5)
- ASRGL1 (asparaginase and isoaspartyl peptidase 1)
- ARID5A (AT-rich interaction domain 5A)
- IL1R2 (interleukin 1 receptor type 2)
- HNRNPH2 (heterogeneous nuclear ribonucleoprotein H2)
- UNC93B1 (unc-93B1 regulator of TLR signaling)
- ARHGAP12 (Rho GTPase activating protein 12)
- ATG12 (autophagy related 12)
- HNRNPL (heterogeneous nuclear ribonucleoprotein L)
- GRID2 (glutamate ionotropic receptor delta type subunit 2)
- GTSE1 (G2 and S-phase expressed 1)
- GTF2E2 (general transcription factor IIE subunit 2)
- CPNE6 (copine 6)
- GPD2 (glycerol-3-phosphate dehydrogenase 2)
- CYP2W1 (cytochrome P450 family 2 subfamily W member 1)
- PTPRC (protein tyrosine phosphatase receptor type C)
- CBLL1 (Cbl proto-oncogene like 1)
- GRIK1 (glutamate ionotropic receptor kainate type subunit 1)
- AAK1 (AP2 associated kinase 1)
- COL8A2 (collagen type VIII alpha 2 chain)
- HSD17B11 (hydroxysteroid 17-beta dehydrogenase 11)
- SKIC2 (SKI2 subunit of superkiller complex)
- ADH5 (alcohol dehydrogenase 5 (class III), chi polypeptide)
- DNTTIP2 (deoxynucleotidyltransferase terminal interacting protein 2)
- SLC27A3 (solute carrier family 27 member 3)
- CCL25 (C-C motif chemokine ligand 25)
- ERLIN1 (ER lipid raft associated 1)
- TRIM13 (tripartite motif containing 13)
- ABCC8 (ATP binding cassette subfamily C member 8)
- ADSL (adenylosuccinate lyase)
- CD40 (CD40 molecule)
- RRN3 (RNA polymerase I transcription factor RRN3)
- ADCY2 (adenylate cyclase 2)
- CDH3 (cadherin 3)
- EDA (ectodysplasin A)
- IL22RA1 (interleukin 22 receptor subunit alpha 1)
- CDC42EP1 (CDC42 effector protein 1)
- PKP3 (plakophilin 3)
- ASB4 (ankyrin repeat and SOCS box containing 4)
- AP1S2 (adaptor related protein complex 1 subunit sigma 2)
- CPED1 (cadherin like and PC-esterase domain containing 1)
- FBXL12 (F-box and leucine rich repeat protein 12)
- FAM13B (family with sequence similarity 13 member B)
- BTF3P11 (basic transcription factor 3 pseudogene 11)
- EPOR (erythropoietin receptor)
- MAIP1 (matrix AAA peptidase interacting protein 1)
- DRD2 (dopamine receptor D2)
- ENTREP3 (endosomal transmembrane epsin interactor 3)
- C2CD5 (C2 calcium dependent domain containing 5)
- CDHR1 (cadherin related family member 1)
- LOC100508797
- DNAH9 (dynein axonemal heavy chain 9)
- DPT (dermatopontin)
- SNCA (synuclein alpha)
- SMNDC1 (survival motor neuron domain containing 1)
- ABCF2 (ATP binding cassette subfamily F member 2)
- HTR3A (5-hydroxytryptamine receptor 3A)

Down-regulated or lower (34):
- MMP1 (matrix metallopeptidase 1)
- FXYD5 (FXYD domain containing ion transport regulator 5)
- ECEL1 (endothelin converting enzyme like 1)
- PPAN (peter pan homolog)
- EED (embryonic ectoderm development)
- ELK4 (ETS transcription factor ELK4)
- CEP97 (centrosomal protein 97)
- ADARB1 (adenosine deaminase RNA specific B1)
- CUL4B (cullin 4B)
- CHD3 (chromodomain helicase DNA binding protein 3)
- CD8B (CD8 subunit beta)
- GRM1 (glutamate metabotropic receptor 1)
- AKR1A1 (aldo-keto reductase family 1 member A1)
- PPIL2 (peptidylprolyl isomerase like 2)
- CYP4F11 (cytochrome P450 family 4 subfamily F member 11)
- AKIRIN2-AS1
- CIAPIN1 (cytokine induced apoptosis inhibitor 1)
- COPS7B (COP9 signalosome subunit 7B)
- CAMK1G (calcium/calmodulin dependent protein kinase IG)
- NOSIP (nitric oxide synthase interacting protein)
- ZNF395 (zinc finger protein 395)
- CDH17 (cadherin 17)
- IGFBP3 (insulin like growth factor binding protein 3)
- CTNNA1 (catenin alpha 1)
- SH3BP5 (SH3 domain binding protein 5)
- TUBB6 (tubulin beta 6 class V)
- DSP (desmoplakin)
- LRP10 (LDL receptor related protein 10)
- CDK6 (cyclin dependent kinase 6)
- CDK10 (cyclin dependent kinase 10)
- CCL8 (C-C motif chemokine ligand 8)
- CYP51A1 (cytochrome P450 family 51 subfamily A member 1)
- ASGR1 (asialoglycoprotein receptor 1)
- LINC01565 (long independently transcribed non-coding RNA 1565)

Set: CPC019 MCF7 6H-BRD-K04695623-10.0
